Organism: Homo sapiens
Source: Harmonizome dataset NIBR DRUG-seq U2OS MoA Box Gene Expression Profiles
Set type: drug perturbation
Association: gene-drug perturbation associations by differential expression of gene following drug perturbation
Measurement: gene expression by RNA-seq

Increased expression (18):
RPS14, UBB, RPL18, TMEM151B, RPS27, RPS16, RPLP2, NPY1R, COX6B1, FES, RPS15, RPL35A, RPL37A, PSMC3, MYL2, ATOX1, HDGF, NDUFA13

Decreased expression (10):
SEH1L, OGA, S100PBP, ZFYVE21, YBX3, ZMPSTE24, ZNF740, FSTL1, ZSCAN9, SLC7A6

Gene set: BC-02-SI44_0.01uM
Dose=0.01uM, Importazole, Importin beta inhibitor targeting KPNB1 (Novartis, 2949965)
Link: https://pubchem.ncbi.nlm.nih.gov/compound/2949965
